Gene set: Daptomycin_A-172
Species: Homo sapiens
Database: Harmonizome dataset Tahoe Therapeutics Tahoe 100M Perturbation Atlas
Description: Daptomycin perturbation in A-172 cell line (Tahoe Therapeutics)
Set type: drug perturbation
Association: gene-drug perturbation associations by differential expression of gene following drug perturbation
Measurement: gene expression by RNA-seq

Increased expression (100):
- DCBLD2 (discoidin, CUB and LCCL domain containing 2)
- LOX (lysyl oxidase)
- FBN1 (fibrillin 1)
- SPARC (secreted protein acidic and cysteine rich)
- SPTBN1 (spectrin beta, non-erythrocytic 1)
- THBS2 (thrombospondin 2)
- UBC (ubiquitin C)
- COL1A2 (collagen type I alpha 2 chain)
- KCNMA1 (potassium calcium-activated channel subfamily M alpha 1)
- DPYSL3 (dihydropyrimidinase like 3)
- STC1 (stanniocalcin 1)
- SRRM2 (serine/arginine repetitive matrix 2)
- AUTS2 (activator of transcription and developmental regulator AUTS2)
- PSD3 (pleckstrin and Sec7 domain containing 3)
- SOD2 (superoxide dismutase 2)
- CD44 (CD44 molecule (IN blood group))
- BNIP3L (BCL2 interacting protein 3 like)
- SERPINE1 (serpin family E member 1)
- STAT1 (signal transducer and activator of transcription 1)
- PRELID2 (PRELI domain containing 2)
- ARL15 (ARF like GTPase 15)
- C1D (C1D nuclear receptor corepressor)
- FLNA (filamin A)
- ELL2 (elongation factor for RNA polymerase II 2)
- FNDC3B (fibronectin type III domain containing 3B)
- ZBTB20 (zinc finger and BTB domain containing 20)
- HUWE1 (HECT, UBA and WWE domain containing E3 ubiquitin protein ligase 1)
- UAP1 (UDP-N-acetylglucosamine pyrophosphorylase 1)
- DST (dystonin)
- NHS (NHS actin remodeling regulator)
- GPC6 (glypican 6)
- VCL (vinculin)
- ATP13A3 (ATPase 13A3)
- VPS13C (vacuolar protein sorting 13 homolog C)
- CLU (clusterin)
- MYH9 (myosin heavy chain 9)
- CYLD (CYLD lysine 63 deubiquitinase)
- AKAP12 (A-kinase anchoring protein 12)
- NPM1 (nucleophosmin 1)
- DDX60L (DExD/H-box 60 like)
- SMG1 (SMG1 nonsense mediated mRNA decay associated PI3K related kinase)
- TDRD7 (tudor domain containing 7)
- EEF2 (eukaryotic translation elongation factor 2)
- PARP14 (poly(ADP-ribose) polymerase family member 14)
- COL5A2 (collagen type V alpha 2 chain)
- ITGB1 (integrin subunit beta 1)
- FTH1 (ferritin heavy chain 1)
- OPTN (optineurin)
- SBF2 (SET binding factor 2)
- IQGAP1 (IQ motif containing GTPase activating protein 1)
- ZEB2 (zinc finger E-box binding homeobox 2)
- ATXN1 (ataxin 1)
- AKT3 (AKT serine/threonine kinase 3)
- OGA (O-GlcNAcase)
- PLOD2 (procollagen-lysine,2-oxoglutarate 5-dioxygenase 2)
- ADAR (adenosine deaminase RNA specific)
- NAP1L1 (nucleosome assembly protein 1 like 1)
- GOLGA4 (golgin A4)
- SEMA3C (semaphorin 3C)
- FMNL2 (formin like 2)
- EHBP1 (EH domain binding protein 1)
- YWHAQ (tyrosine 3-monooxygenase/tryptophan 5-monooxygenase activation protein theta)
- LIFR (LIF receptor subunit alpha)
- COG5 (component of oligomeric golgi complex 5)
- DYNC1H1 (dynein cytoplasmic 1 heavy chain 1)
- CTSB (cathepsin B)
- MBNL2 (muscleblind like splicing regulator 2)
- ERRFI1 (ERBB receptor feedback inhibitor 1)
- NFAT5 (nuclear factor of activated T cells 5)
- SERPINE2 (serpin family E member 2)
- FBXL7 (F-box and leucine rich repeat protein 7)
- TRPM7 (transient receptor potential cation channel subfamily M member 7)
- SPTAN1 (spectrin alpha, non-erythrocytic 1)
- PPFIBP1 (PPFIB scaffold protein 1)
- MICAL2 (microtubule associated monooxygenase, calponin and LIM domain containing 2)
- CAMSAP2 (calmodulin regulated spectrin associated protein family member 2)
- RICTOR (RPTOR independent companion of MTOR complex 2)
- ITGA2 (integrin subunit alpha 2)
- ARHGAP5 (Rho GTPase activating protein 5)
- SLC6A6 (solute carrier family 6 member 6)
- ARRDC3 (arrestin domain containing 3)
- ARHGAP21 (Rho GTPase activating protein 21)
- IGF2R (insulin like growth factor 2 receptor)
- EGLN1 (egl-9 family hypoxia inducible factor 1)
- PRKD3 (protein kinase D3)
- ANKRD36C (ankyrin repeat domain 36C)
- C1GALT1 (core 1 synthase, glycoprotein-N-acetylgalactosamine 3-beta-galactosyltransferase 1)
- POLR2A (RNA polymerase II subunit A)
- VMP1 (vacuole membrane protein 1)
- ITGA5 (integrin subunit alpha 5)
- NAMPT (nicotinamide phosphoribosyltransferase)
- ANTXR1 (ANTXR cell adhesion molecule 1)
- ANKRD36 (ankyrin repeat domain 36)
- TNFRSF10B (TNF receptor superfamily member 10b)
- TRIM22 (tripartite motif containing 22)
- RAB8B (RAB8B, member RAS oncogene family)
- SLC22A23 (solute carrier family 22 member 23)
- TM4SF1 (transmembrane 4 L six family member 1)
- CRIM1 (cysteine rich transmembrane BMP regulator 1)
- ITSN2 (intersectin 2)

Decreased expression (100):
VIM, TMSB10, ADAMTS6, PODXL, CDH13, S100A10, LMNA, COL5A1, S100A6, MT2A, PLAT, ABI3BP, CSTB, KCNQ5, SLC39A11, ZC3HAV1, FN1, B2M, PRSS23, HLA-B, TAGLN2, POTEF, SLC38A1, DIRAS3, NAV1,
LDHA, IFIT2, TPM4, NDRG1, EGFR, SIPA1L3, MARCKS, S100A11, TUBB4B, PBX3, CCND1, RPS6KA2, SEPTIN7, RPL35A, P4HB, FLT1, S100A4, DCLK2, AHNAK, CD59, RABGEF1, MAP1B, CACNA2D3, DGKG, ITGA3,
TIMP2, CALM1, LRRC17, EFNA5, SORBS2, SPDL1, ABCA1, YWHAB, NUCKS1, ANXA2, ABL2, SUCNR1, PKM, GAPDH, ARPC2, TRIO, TFPI, IGFBP3, PGK1, PTMA, IFIT3, MYL12B, RTN4, PTPN14, LRRFIP1,
CDC42EP3, AGAP1, MACF1, ASPH, CKAP4, ZFP36L1, KPNB1, GADD45A, GARS1, IL7R, ULK1, FRMD4A, ANKRD11, ZMYND8, MYADM, TAX1BP1, SH3KBP1, FEZ2, DLG1, MT1X, PFN1, KRT81, RPS24, CAVIN1, HNRNPA2B1
